Organism: Homo sapiens
Source: Harmonizome dataset CM4AI KOLF21J CRISPRi Gene Perturbation Atlas
Set type: gene perturbation
Association: gene-gene perturbation associations by differential expression of gene A following perturbation of gene B
Measurement: gene expression by RNA-seq

Increased expression (237):
TNIP3, DLL4, GPR101, BHMT2, PIWIL3, GALR2, CDSN, ZAP70, TMC2, MLNR, CX3CR1, ARSF, BIRC3, GCKR, USP50, TMEM72, ACTL7A, TLR8, SLC12A3, REM1, PRR29, SERTM1, NPC1L1, SPINT4, MLANA,
SOX14, OR51I2, WDR64, NKPD1, PGM5, TMEM52B, UGT2A1, GAD1, STAP1, SASH3, LTK, PCDHGA12, CYP4B1, HIGD1C, CD22, ADAM29, MYOM3, FPR2, FGF21, DNAJC5G, ASB15, CARD18, KLHL33, OR52H1, PI16,
CYP26C1, GOT1L1, IL11RA, ARHGDIB, SLC22A11, SLCO1B3, PCDHA8, HRH4, HMGCLL1, KLRC2, OASL, IFIT2, PDYN, KRT80, SIM2, PAX2, SLC22A13, LILRB4, SCRT2, SIGLEC1, TLR6, SCNN1G, GJB4, SKOR2, HORMAD1,
NXPE1, AMHR2, AFM, MRPL53, CLEC19A, OR10A2, ZIC4, NEU4, PADI1, ITGAX, MUC17, CCL19, CYP26B1, PLA1A, TEX55, CATIP, SST, ZNF596, P2RY13, LMOD2, TMEM207, SPATA46, CPA2, CFAP141, CDH19,
H2AP, DRD2, PCDHGA7, CHRNA2, C20orf204, LRRC25, OR13G1, FAM240C, SPATA31H1, EFCAB12, ABLIM3, DRC5, MEPE, NHERF4, LOC124904411, ZC3H12D, PIP, C7orf33, DLX5, H2BC12L, GPR68, HIGD2B, PSG9, MAP3K19, CDHR5,
ACSL5, CHRM4, STX11, CROCC2, IFI16, ELANE, ANKRD62, HSPB7, MAGEB17, KRT86, FGF10, IFNK, ALLC, IQCF3, LRRC38, IL10RA, SMLR1, CLCA1, LRRC74B, TMOD4, SMYD1, CHRFAM7A, RSAD2, STING1, ALPG,
EHF, DQX1, SERPINB12, SERPINB11, S100A14, CLXN, CCL25, SPATS1, ZNF366, KRT15, CPO, TIGIT, CABP5, GRIN2C, CSNK1G1, BTLA, STX16, NIPSNAP3B, SGPP1, CCDC163, ATP6V1H, FUBP3, E2F7, FLNC, PPM1D,
CHGB, ALS2, MREG, KNTC1, SF3B2, RBM15, ITSN1, FAM78B, NOS3, PFDN6, SCPEP1, NHSL3, CBLB, TMEM88, EFCC1, ACADL, SOX30, GABRG1, ABTB1, INSM1, CLDN14, DNMT3B, TMPRSS11D, GDF6, RAMP1,
POLA2, NR1I3, OR2AT4, EPS8L1, PSMA8, MCC, ZNF569, SAMSN1, KCNQ2, PPA2, FBXO44, PPP1R10, SC5D, LGALS14, ONECUT2, CYBC1, PRDM4, ARMH4, PGS1, SNAPC4, PHC1, CDR2L, PBX1, CAP2, TRNAU1AP,
SEPTIN1, AKR1A1, CASZ1, CFAP77, RAB11A, NME3, POP4, H4C8, RILPL1, PABIR2, IRF6, CEMIP

Decreased expression (90):
- TSNARE1 (t-SNARE domain containing 1)
- CDHR4 (cadherin related family member 4)
- ACKR3 (atypical chemokine receptor 3)
- APOB (apolipoprotein B)
- MAPK15 (mitogen-activated protein kinase 15)
- NUTM2A (NUT family member 2A)
- GDA (guanine deaminase)
- GJA4 (gap junction protein alpha 4)
- ZNF503 (zinc finger protein 503)
- ZNF534 (zinc finger protein 534)
- PARP15 (poly(ADP-ribose) polymerase family member 15)
- GYPE (glycophorin E (MNS blood group))
- CXCL1 (C-X-C motif chemokine ligand 1)
- LRRC61 (leucine rich repeat containing 61)
- WNK4 (WNK lysine deficient protein kinase 4)
- CCDC120 (coiled-coil domain containing 120)
- CLEC4C (C-type lectin domain family 4 member C)
- CPHXL2 (cytoplasmic polyadenylated homeobox like 2)
- ETV3L (ETS variant transcription factor 3 like)
- DEPP1 (DEPP autophagy regulator 1)
- UPK1B (uroplakin 1B)
- DCDC2B (doublecortin domain containing 2B)
- CIMAP1D (CIMAP1 family member D)
- KLK11 (kallikrein related peptidase 11)
- RASGRP3 (RAS guanyl releasing protein 3)
- IL16 (interleukin 16)
- PSKH2 (protein serine kinase H2)
- FAM209A (family with sequence similarity 209 member A)
- OVCH2 (ovochymase 2)
- CFAP43 (cilia and flagella associated protein 43)
- DYNLL1 (dynein light chain LC8-type 1)
- ZC3H10 (zinc finger CCCH-type containing 10)
- C1QL1 (complement C1q like 1)
- NCAM2 (neural cell adhesion molecule 2)
- CABLES2 (Cdk5 and Abl enzyme substrate 2)
- UHRF2 (ubiquitin like with PHD and ring finger domains 2)
- AMMECR1L (AMMECR1 like)
- RAVER1 (ribonucleoprotein, PTB binding 1)
- PDGFRB (platelet derived growth factor receptor beta)
- POLR3G (RNA polymerase III subunit G)
- COA4 (cytochrome c oxidase assembly factor 4 homolog)
- CIAO2A (cytosolic iron-sulfur assembly component 2A)
- EIF1AX (eukaryotic translation initiation factor 1A X-linked)
- EVI2B (ecotropic viral integration site 2B)
- GDPD4 (glycerophosphodiester phosphodiesterase domain containing 4)
- VWC2L (von Willebrand factor C domain containing 2 like)
- TDG (thymine DNA glycosylase)
- TSHR (thyroid stimulating hormone receptor)
- SELENOO (selenoprotein O)
- HNRNPA1L2 (heterogeneous nuclear ribonucleoprotein A1 like 2)
- RNASEL (ribonuclease L)
- TNC (tenascin C)
- C4orf50 (chromosome 4 open reading frame 50)
- ATP6V1C1 (ATPase H+ transporting V1 subunit C1)
- TNS2 (tensin 2)
- TTLL9 (tubulin tyrosine ligase like 9)
- AGA-DT (AGA divergent transcript)
- CLNK (cytokine dependent hematopoietic cell linker)
- C2CD2L (C2CD2 like)
- CEP20 (centrosomal protein 20)
- P3H1 (prolyl 3-hydroxylase 1)
- AGPAT2 (1-acylglycerol-3-phosphate O-acyltransferase 2)
- SLC16A6 (solute carrier family 16 member 6)
- NPIPB7 (nuclear pore complex interacting protein family member B7)
- NIBAN3 (niban apoptosis regulator 3)
- PPP1R16B (protein phosphatase 1 regulatory subunit 16B)
- GK (glycerol kinase)
- PTTG1 (PTTG1 regulator of sister chromatid separation, securin)
- ARMCX3 (armadillo repeat containing X-linked 3)
- SHMT2 (serine hydroxymethyltransferase 2)
- CCDC14 (coiled-coil domain containing 14)
- DDX6 (DEAD-box helicase 6)
- NIBAN1 (niban apoptosis regulator 1)
- H3C7 (H3 clustered histone 7)
- KLHL17 (kelch like family member 17)
- DNPH1 (2'-deoxynucleoside 5'-phosphate N-hydrolase 1)
- RCBTB2 (RCC1 and BTB domain containing protein 2)
- KRTAP5-11 (keratin associated protein 5-11)
- SLC9A2 (solute carrier family 9 member A2)
- DISP2 (dispatched RND transporter family member 2)
- CXXC1 (CXXC finger protein 1)
- NRL (neural retina leucine zipper)
- SIRT3 (sirtuin 3)
- RASGRP4 (RAS guanyl releasing protein 4)
- PPDPF (pancreatic progenitor cell differentiation and proliferation factor)
- MRPL35 (mitochondrial ribosomal protein L35)
- BCHE (butyrylcholinesterase)
- TXNRD1 (thioredoxin reductase 1)
- LLPH (LLP homolog, long-term synaptic facilitation factor)
- TEX11 (testis expressed 11)

Set: PDCD2L
programmed cell death 2-like.  (NCBI Entrez Gene Database, 84306)
